CPC006 NCIH1694 6H-BRD-K68548958-20.0
Homo sapiens, Enrichr library LINCS L1000 Chem Pert

Set type: genes differentially expressed after treatment with a drug or compound
Resource: https://clue.io/

Up-regulated or higher (90):
HTATSF1 CDKN2D HSPH1 TMPRSS3 ANK1 DDX60 WASHC3 IGHM NFIB IER3IP1 ZRSR2 ANO10 CWC25 FAM149B1 IL6ST SMYD3 APBA1 PKLR DUSP22 PID1 HTR2C CLU KCND2 HTR3A MELK
UBE3B WNT7A PHGDH EDA HSP90B1 TMEM144 NABP1 ACTG1 FOXC2 DVL1 SOX11 KCNH4 ARIH1 KRT31 ERG SRCAP COCH UTP25 POLG2 AP1S1 PLCB3 TRIM13 WSB2 ZNF839 PODNL1
CCL25 CACNA1G LRRC15 LLPH MOCS2 ZNF586 ATP1A1 PTK2B PATJ BCAP29 OGFOD2 CASS4 DYRK3 TOX CPD RHOV CD7 PLCE1 CRELD2 CAPRIN1 CCDC92 ZNRF4 ALDH18A1 DICER1 RITA1
HEMK1 CCND2 ATP5PF AGTR2 GUF1 BSPRY ABCD3 OGFRL1 IL22RA1 ITGB5 NREP CDK16 ALDH6A1 APOE ITIH4

Down-regulated or lower (91):
COL4A1 OR10J1 PAK6 H2BC8 ALOX5AP BBS7 ALPG ECPAS RAB11FIP2 MBD3 ALCAM ADM TPI1 APOC2 EHMT1 ATP2C1 CIAPIN1 KIAA0319L MYDGF HLTF CREB3L1 DDX49 FOXO4 CYP3A43 BIRC3
NRG1 CAMK2B FKBP4 HEPH FAM13A BMP7 LARP1 CHRNG HNRNPH2 EML3 B9D1 CRYBB1 PSME2 GFRA2 CLDN3 BCAT2 ASB1 KNG1 GNG5 LPGAT1 CCKBR CD24 ERC2-IT1 FAM182B TOP2A
DUSP4 PAFAH1B3 AOX1 ENPP1 TIMM17B HLF ATG9A BABAM2 NFIL3 ARID4B PLEKHH3 CDKAL1 DHRS9 CD82 CALCRL CELF2 CCL8 PLSCR1 CLSTN1 CENPC EIF5A2 DDX27 FMO2 CYP2C9 CD320
AQP1 DPM3 ARHGAP25 COLGALT2 CCL5 FOXG1 KAZALD1 ELAVL4 DCAF6 RALGDS STAT5B AP1M2 AOAH ABHD2 CDC14B CAMK2A
